CPC019 PC3 6H-BRD-K23931216-10.0
Homo sapiens, Enrichr library LINCS L1000 Chem Pert

Set type: genes differentially expressed after treatment with a drug or compound
Resource: https://clue.io/

Up-regulated or higher (21):
- FAM234B (family with sequence similarity 234 member B)
- PRPF18 (pre-mRNA processing factor 18)
- ITM2B (integral membrane protein 2B)
- IFNA2 (interferon alpha 2)
- LOX (lysyl oxidase)
- DRAP1 (DR1 associated protein 1)
- PRDM4 (PR/SET domain 4)
- RREB1 (ras responsive element binding protein 1)
- ASRGL1 (asparaginase and isoaspartyl peptidase 1)
- PTMA (prothymosin alpha)
- MAP3K3 (mitogen-activated protein kinase kinase kinase 3)
- KDM4B (lysine demethylase 4B)
- ADRA2A (adrenoceptor alpha 2A)
- NPEPL1 (aminopeptidase like 1)
- ITSN1 (intersectin 1)
- REEP4 (receptor accessory protein 4)
- TNK2 (tyrosine kinase non receptor 2)
- ERBB3 (erb-b2 receptor tyrosine kinase 3)
- TRAM2 (translocation associated membrane protein 2)
- RPA1 (replication protein A1)
- ITGB5 (integrin subunit beta 5)

Down-regulated or lower (14):
ALMS1, CTSE, ITGA8, IL12A, DDR2, CPS1, RGS2, RADX, CCL17, AKIRIN2-AS1, ZNF783, AKR1A1, ATP2B1, ZNHIT2
